Organism: Homo sapiens
Source: Enrichr library Gene Perturbations from GEO
Set type: genes differentially expressed after knockdown, knockout, mutation or overexpression of the named gene
Resource: http://www.ncbi.nlm.nih.gov/geo/

Up-regulated or higher (415):
A2ML1, A4GALT, ABL2, ACOT4, ACSL1, ACSL3, ADAMTS1, ADGRL1, ADGRL3, ADRB2, AGR2, AK5, ALDH1A3, ALDH3A1, ALOX15B, ANOS1, ANXA9, APCDD1, APLP1, ARHGEF3, ARSD, ASPRV1, ATP12A, AVPI1, B3GLCT,
BAMBI, BFSP1, BIK, BIRC3, BMP2, BMP4, BMP6, BNIP3L, BORCS7, C1orf74, C1QTNF1, C1QTNF2, C3, C3orf70, C6orf132, C8orf34, CADPS2, CALB1, CALML5, CAMK2N1, CAMK4, CAVIN2, CAVIN3, CCDC80, CCDC9B,
CCND1, CD200, CD24, CD86, CDKN1C, CDKN2B, CEACAM1, CEMIP2, CGN, CHSY3, CIDEA, CITED2, CKB, CLDN1, CLDN4, CLIC3, CLIC4, CLMN, CNFN, CNTN3, COBL, COL22A1, CPA4, CPA6, CPE,
CRACDL, CRCT1, CREG1, CRYAB, CTSD, CTSH, CTSO, CTSV, CXCL1, CXCL14, CXCL3, CXCL5, CYB5R2, CYP1A1, CYP1B1, DAPK1, DAPL1, DCBLD1, DEPP1, DIRC3, DKK1, DNAJB4, DNAJB6, DNER, DPP4,
DSG1, DSG3, DUSP10, EDN1, EGF, EMILIN2, EMP1, EPHB3, EPHX4, EPS8, EVA1A, F8, FAM13B, FAM228B, FAM50A, FAT3, FAT4, FBLN2, FBN1, FHOD3, FILIP1L, FLG, FLG2, FN1, FNDC1,
FNDC10, FOXF2, FOXQ1, FRMPD4, FZD7, GAD1, GAL, GALNT5, GAS1, GCNT1, GJA5, GPAT3, GPRC5A, GPRC5B, GRHL3, GUCY1B1, GXYLT2, H1-2, H2AC11, H2AC19, H2AC6, H2BC12, H2BC12L, H2BC21, H2BC4,
H2BC5, H2BC6, H2BC8, HENMT1, HES2, HHAT, HHIP, HHIP-AS1, HMGB3, HMGB3P1, HMOX1, HOXC13, HS3ST1, HS3ST2, HSPB1, ID1, ID2, ID3, IFITM10, IGF2, IGFBP3, IGFL1, IGFL2, IL15, INA,
IRS2, ISG20, ITGB8, IVL, KCNMA1, KHDRBS3, KLF4, KLK10, KLK11, KLK5, KLK6, KLK7, KLK9, KRT13, KRT16, KRT23, KRT24, KRT6B, KRT80, KRT9, KRTAP2-3, KRTDAP, L1CAM, LANCL3, LBH,
LCE1B, LCE1E, LCE3D, LCN2, LEMD1, LHFPL2, LHX6, LIMCH1, LINC00052, LINC00113, LINC00294, LINC00520, LINC00886, LINC00920, LINC01186, LOC100130476, LOC100505728, LOC100506267, LOC100506918, LOC100507025, LOC100507185, LOC100507455, LOC646268, LORICRIN, LRRC17,
LRRC2, LURAP1L, LYPD3, LZTS3, MAF, MAFB, MAMDC2, MAP1LC3A, MAP2, MAP3K7CL, MATN2, METRNL, MFAP5, MIA, MIR503HG, MMP10, MMP24OS, MMP28, MMP8, MN1, MRAP2, MSLN, MUC1, MXRA5, MYCL,
MYL2, MYL9, NAP1L3, NECTIN4, NEGR1, NEXN, NFE2L3, NID2, NOG, NPAS2, NR1D2, NR2F2, NRIP3, NRK, NTN4, NUAK1, OLMALINC, OPN3, OSR2, OXTR, P3H4, PADI2, PCDH1, PCDH9, PCDHGA8,
PCSK5, PI3, PIR, PKIB, PLA2G7, PLAAT1, PLAAT3, PLAT, PLCD1, PLD5, PLEKHA7, PLEKHG1, PLPP2, PLPP3, PLSCR4, PORCN, POSTN, PPBP, PPL, PPP1R3C, PRDM1, PRICKLE2, PRODH, PRR15, PRR4,
PRR9, PRSS12, PRSS23, PSMG3-AS1, PTPN14, PTPRM, PTPRR, PTRHD1, PXDN, RAB11FIP1, RAB8B, RBM24, RBP7, RGS18, RGS2, RHCG, RHOBTB1, RHOBTB3, RNASE7, RNF128, RNF182, RNF24, ROBO4, ROR1, RPTN,
RRAD, RSAD2, RYR1, S100A4, S100A7, S100A9, S100P, S1PR1, SAA2, SBSN, SCEL, SCNN1B, SCNN1G, SCUBE2, SDC2, SDCBP2, SEMA5A, SERPINA3, SERPINB13, SERPINB3, SFRP1, SGK1, SH3KBP1, SHC4, SHISA2,
SLC13A5, SLC22A5, SLC6A14, SLITRK6, SLPI, SMAD9, SMOC1, SOX9, SPINK5, SPINK6, SPOCK1, SPRR1A, SPRR1B, SPRR2B, SPRR3, SPRY2, ST3GAL1, ST6GALNAC5, STEAP4, STX3, SULT1B1, SULT1E1, SULT2B1, SYNM, SYT8,
TAGLN, TCN1, TENM4, TFCP2L1, TGFB2, TGFBR2, TGM1, TGM2, TH, TIMP2, TIMP3, TMBIM1, TMEM45A, TMEM45B, TMPRSS11B, TMPRSS11E, TMSB15A, TNIK, TNNI2, TP53INP2, TPST1, TRIML2, TSPAN12, TWIST1, UBL3,
UCA1, UNC5A, UPK1B, VHRT, VIPR1, VSIG10, WFDC12, WFDC5, WNT5B, XDH, ZBED5-AS1, ZNF185, ZNF365, ZNF385B, ZNF750

Down-regulated or lower (185):
TPRG1, PTAFR, IFI44L, CCL20, FAM174A, BCHE, MYL6B, TNNI3, CMTM8, STEAP2, CAPNS2, BTN3A2, RBKS, DENND2D, AQP3, CTSK, FLT3LG, BDH2, LOC439911, LOC100507248, DEF6, NBDY, NAP1L5, LOC100506870, LOC100509694,
C7orf57, PLCD4, MDK, NNT-AS1, VSNL1, RAB7B, DZIP1, LRRC34, NIPAL4, IL33, ALDH2, HOOK1, IER3, CYP27B1, G0S2, MYEF2, ARG2, PTGR2, TENM2, FGFBP1, PPP1R14A, SFTA1P, APOBEC3G, ADORA2B, DRC8,
RASSF9, SMIM30, MIX23, STEAP1, NME3, FMC1, GCA, CASP1, FHL3, LY96, HOXA7, PTPN20, TLR3, ATP6V0E2, PLA2G4A, PRSS21, LOC339803, KBTBD3, SDHAF4, TMT1A, GALM, TNC, HCLS1, ACTL6A, SLITRK5,
MIR646HG, CARD16, SCRN1, KRT222, SLC2A3, UST, ZNF14, PEAR1, ZFP69B, JADE1, LOC729680, CORO1A, C14orf93, ANTXR2, C8orf88, SARS2, IL1B, IDH1-AS1, PTGS2, TAF1A, AASS, SLIT2, MAPK13, LOC284336, CFAP300,
PIK3C2G, ZNF578, CKMT1A, ARRDC3, PLAC1, CPS1, SALL2, ARMCX1, HYI, GSR, MARCHF9, KLHDC9, TOMM40L, HSD17B8, IFITM1, GPD1L, MLLT11, AS3MT, IFFO1, CEP20, DNAJB5, SELENOP, COL18A1, SLC26A11, PEG10,
RAC3, EREG, NAGS, LINC02381, VEGFA, PSMB8, CPVL, ECHDC3, KCNJ15, SLC35G2, TAGLN3, PSMB9, UQCC6, MEST, DUSP2, NPM3, BCL11A, FAM85A, KRTCAP3, MGST2, DEMA1, PLEKHA4, STK36, SV2A, SYBU,
SH2D2A, EPCAM, EOMES, TAF5, SLC2A14, COL5A2, DMKN, SNCA, TCEAL7, SOCS2, TRMT11, TRIM61, IER2, EGR1, CCK, HEXIM2, ZNF883, LOXL1-AS1, FOS, BDKRB1, ZNF826P, EID2B, BTN3A3, MTMR11, CNTN1,
SVIP, JUNB, SLC16A14, RAB38, PLTP, SGCE, GPX3, STEAP1B, HTRA1, MX2

Set: ACTL6A KO human GSE36222 sample 2608
Study: GSE36222
